CPC006 RMGI 6H-BRD-K59962020-10.0
Homo sapiens, Enrichr library LINCS L1000 Chem Pert

Set type: genes differentially expressed after treatment with a drug or compound
Resource: https://clue.io/

Up-regulated or higher (53):
ABCC3, ADAMTS2, ADM, ALDOC, AMZ2, APOC4, APOD, AQP1, ASGR2, ATP2A3, ATP2B2, BAX, BMP2K, BRCA2, BTF3, CACNB1, CCNC, CD24, CD3G, CD4, CD47, CDT1, CIB2, CLSPN, CMPK1,
CNTN2, CPNE3, CUL4B, CYP3A43, DEPDC1, DHRS12, DLGAP1, DNAH9, EEF1D, EVA1B, FOXG1, GAPDH, GDI2, HADHB, IDE, IDH2, ITFG1, KDSR, OPLAH, PHKB, PPP1R14B, RAE1, RHEB, RNH1, SLC25A16,
WIPI1, YJU2, ZNF862

Down-regulated or lower (90):
PDK3, DTNA, CHAC1, NPBWR2, ZSCAN12, DTX2, ARHGDIA, PMP22, ZZEF1, DCAF11, ZNF93, OGFOD1, CLCNKB, ARHGAP19, GATA1, KERA, IDH3G, IL16, ITGA5, ITGA6, CCNB1, WASHC3, TES, PIP, JMJD7,
AMD1, INTS9, P2RY14, KRT31, PRKCI, DPF2, RB1, NPR2, ZNRF4, NRF1, ZZZ3, CEP164, PIP4K2A, NR0B1, NRIP3, NR0B2, EPB41L1, LEPR, NPY4R, GABBR1, HUNK, IL13RA1, MARS1, HTR3A, CD44,
FGA, OCEL1, ZNHIT1, ZYX, IGFALS, PSMD10, RARB, OGDH, PPP6R1, P2RY2, ZRSR2, NPRL3, ZP2, DDX31, NCR1, NEU2, ZNF839, CYP2E1, POLR1HASP, ALG6, ATP2B1, SOS2, ID4, L1CAM, RBCK1,
ZSCAN16, ZNF84, POLR2I, IDH3A, TCP10L, IARS2, IFNW1, ATP6V0E1, NPR1, GJD2, BMP15, HUS1, NRIP2, ITPR1, TAF4
